CPC020 A549 6H-BRD-K42543304-10.0
Homo sapiens, Enrichr library LINCS L1000 Chem Pert

Set type: genes differentially expressed after treatment with a drug or compound
Resource: https://clue.io/

Up-regulated or higher (103):
- ABCE1 (ATP binding cassette subfamily E member 1)
- ADRA1A (adrenoceptor alpha 1A)
- AKAP13 (A-kinase anchoring protein 13)
- ALDH9A1 (aldehyde dehydrogenase 9 family member A1)
- ALDOA (aldolase, fructose-bisphosphate A)
- ANKRD12 (ankyrin repeat domain 12)
- ARID4B (AT-rich interaction domain 4B)
- ASAP2 (ArfGAP with SH3 domain, ankyrin repeat and PH domain 2)
- ASF1A (anti-silencing function 1A histone chaperone)
- ATOSB (atos homolog B)
- ATP2A3 (ATPase sarcoplasmic/endoplasmic reticulum Ca2+ transporting 3)
- B9D2 (B9 domain containing 2)
- BNIP3 (BCL2 interacting protein 3)
- BPESC1 (blepharophimosis, epicanthus inversus and ptosis candidate 1)
- BTF3 (basic transcription factor 3)
- CCHCR1 (coiled-coil alpha-helical rod protein 1)
- CCL17 (C-C motif chemokine ligand 17)
- CD81 (CD81 molecule)
- CDH8 (cadherin 8)
- CHKB (choline kinase beta)
- CHMP7 (charged multivesicular body protein 7)
- CLEC1B (C-type lectin domain family 1 member B)
- CLN3 (CLN3 lysosomal/endosomal transmembrane protein, battenin)
- CNOT3 (CCR4-NOT transcription complex subunit 3)
- CNOT8 (CCR4-NOT transcription complex subunit 8)
- CSK (C-terminal Src kinase)
- CTSE (cathepsin E)
- CUL9 (cullin 9)
- CXXC1 (CXXC finger protein 1)
- DNAH3 (dynein axonemal heavy chain 3)
- DNM1L (dynamin 1L)
- DTNA (dystrobrevin alpha)
- EAPP (E2F associated phosphoprotein)
- EGFR (epidermal growth factor receptor)
- EHD2 (EH domain containing 2)
- FAH (fumarylacetoacetate hydrolase)
- FBXO21 (F-box protein 21)
- FRZB (frizzled related protein)
- GABPB1 (GA binding protein transcription factor subunit beta 1)
- GINS3 (GINS complex subunit 3)
- GMFB (glia maturation factor beta)
- HAVCR1 (hepatitis A virus cellular receptor 1)
- HILPDA (hypoxia inducible lipid droplet associated)
- HMOX1 (heme oxygenase 1)
- HNRNPA3 (heterogeneous nuclear ribonucleoprotein A3)
- HNRNPH2 (heterogeneous nuclear ribonucleoprotein H2)
- HSPA1L (heat shock protein family A (Hsp70) member 1 like)
- HTR5A (5-hydroxytryptamine receptor 5A)
- HUNK (hormonally up-regulated Neu-associated kinase)
- IDS (iduronate 2-sulfatase)
- IER3IP1 (immediate early response 3 interacting protein 1)
- IFNGR1 (interferon gamma receptor 1)
- IFT81 (intraflagellar transport 81)
- IGHMBP2 (immunoglobulin mu DNA binding protein 2)
- IL16 (interleukin 16)
- IL22RA1 (interleukin 22 receptor subunit alpha 1)
- IL27RA (interleukin 27 receptor subunit alpha)
- ITGB1BP1 (integrin subunit beta 1 binding protein 1)
- JMJD7 (jumonji domain containing 7)
- L1CAM (L1 cell adhesion molecule)
- LAMB4 (laminin subunit beta 4)
- LHX1 (LIM homeobox 1)
- LILRB3 (leukocyte immunoglobulin like receptor B3)
- LPAR2 (lysophosphatidic acid receptor 2)
- LPCAT4 (lysophosphatidylcholine acyltransferase 4)
- MAGI1 (membrane associated guanylate kinase, WW and PDZ domain containing 1)
- MAP2K2 (mitogen-activated protein kinase kinase 2)
- MEIS3P1 (Meis homeobox 3 pseudogene 1)
- MT1G (metallothionein 1G)
- MTMR7 (myotubularin related protein 7)
- MUC1 (mucin 1, cell surface associated)
- MYO1F (myosin IF)
- NBR1 (NBR1 autophagy cargo receptor)
- NCR3 (natural cytotoxicity triggering receptor 3)
- NFKBIB (NFKB inhibitor beta)
- NPEPL1 (aminopeptidase like 1)
- NPRL3 (NPR3 like, GATOR1 complex subunit)
- NPY (neuropeptide Y)
- NRXN2 (neurexin 2)
- OPRM1 (opioid receptor mu 1)
- OSGIN1 (oxidative stress induced growth inhibitor 1)
- PBX1 (PBX homeobox 1)
- POU4F2 (POU class 4 homeobox 2)
- PPFIBP2 (PPFIB scaffold protein 2)
- PPIA (peptidylprolyl isomerase A)
- PREPL (prolyl endopeptidase like)
- PRPF4 (pre-mRNA splicing tri-snRNP complex factor PRPF4)
- PTPN22 (protein tyrosine phosphatase non-receptor type 22)
- RBM48 (RNA binding motif protein 48)
- REEP4 (receptor accessory protein 4)
- RPAIN (RPA interacting protein)
- SHTN1 (shootin 1)
- SLC26A1 (solute carrier family 26 member 1)
- SLC27A3 (solute carrier family 27 member 3)
- TMT1A (thiol methyltransferase 1A)
- TRIM13 (tripartite motif containing 13)
- VAMP3 (vesicle associated membrane protein 3)
- WNT7A (Wnt family member 7A)
- WSB2 (WD repeat and SOCS box containing 2)
- XK (X-linked Kx blood group antigen, Kell and VPS13A binding protein)
- YIPF1 (Yip1 domain family member 1)
- ZBTB35 (zinc finger and BTB domain containing 35)
- ZNF132 (zinc finger protein 132)

Down-regulated or lower (46):
CCR9, EHD1, RAC2, CDC42BPA, C2CD2, CLDN7, CEP85, AGRN, GPAA1, TLCD3A, NOSIP, LCOR, NR0B2, AAK1, GTF2E2, BTD, ARTN, IKBKE, GPRASP3, ALX3, ABHD6, IFNA2, JPT2, FGF18, ATP6V0A1,
FDFT1, ADCK2, ZNF79, SGF29, STAT1, RAE1, BBX, NIPSNAP1, ZSCAN12, CDKN1C, ASMT, FMO2, UBE3C, NR0B1, DDX27, PTPRK, CLEC4M, ATP5F1D, ZNHIT6, EIF1AX, GDPD5
